Gene list: BRD-K61033289_15-Deoxy-?12,14-prostaglandin J2_MCF7_6.0_h_10.0_um
Species: Homo sapiens
Database: Harmonizome dataset LINCS L1000 CMAP Signatures of Differentially Expressed Genes for Small Molecules
Set type: small molecule perturbation
Association: gene-small molecule associations by differential expression of gene following small molecule perturbation
Measurement: gene expression by L1000 assay

Increased expression (73):
- 1060P11.3
- ABCB6 (ATP binding cassette subfamily B member 6 (LAN blood group))
- ABHD4 (abhydrolase domain containing 4, N-acyl phospholipase B)
- ADM (adrenomedullin)
- AKR1B10 (aldo-keto reductase family 1 member B10)
- AKR1C1 (aldo-keto reductase family 1 member C1)
- AKR1C2 (aldo-keto reductase family 1 member C2)
- AKR1C3 (aldo-keto reductase family 1 member C3)
- ALDH3A1 (aldehyde dehydrogenase 3 family member A1)
- ASNS (asparagine synthetase (glutamine-hydrolyzing))
- BLMH (bleomycin hydrolase)
- BLVRB (biliverdin reductase B)
- CBR3 (carbonyl reductase 3)
- CCND3 (cyclin D3)
- CD163 (CD163 molecule)
- CDKN1A (cyclin dependent kinase inhibitor 1A)
- CEMIP (cell migration inducing hyaluronidase 1)
- CHAC1 (ChaC glutathione specific gamma-glutamylcyclotransferase 1)
- COTL1 (coactosin like F-actin binding protein 1)
- CXCL8 (C-X-C motif chemokine ligand 8)
- CYP1A1 (cytochrome P450 family 1 subfamily A member 1)
- CYP4F11 (cytochrome P450 family 4 subfamily F member 11)
- DDIT3 (DNA damage inducible transcript 3)
- DDIT4 (DNA damage inducible transcript 4)
- DNAJB1 (DnaJ heat shock protein family (Hsp40) member B1)
- DNAJB6 (DnaJ heat shock protein family (Hsp40) member B6)
- DUSP5 (dual specificity phosphatase 5)
- EGLN3 (egl-9 family hypoxia inducible factor 3)
- EPHX1 (epoxide hydrolase 1)
- FOSL1 (FOS like 1, AP-1 transcription factor subunit)
- FTH1 (ferritin heavy chain 1)
- G6PD (glucose-6-phosphate dehydrogenase)
- GADD45A (growth arrest and DNA damage inducible alpha)
- GCLC (glutamate-cysteine ligase catalytic subunit)
- GCLM (glutamate-cysteine ligase modifier subunit)
- GPX2 (glutathione peroxidase 2)
- HMGCS1 (3-hydroxy-3-methylglutaryl-CoA synthase 1)
- HMOX1 (heme oxygenase 1)
- HSPA1A (heat shock protein family A (Hsp70) member 1A)
- HSPA6 (heat shock protein family A (Hsp70) member 6)
- IFRD1 (interferon related developmental regulator 1)
- KDM5D (lysine demethylase 5D)
- LBH (LBH regulator of Wnt signaling pathway)
- LGALS8 (galectin 8)
- LMO4 (LIM domain only 4)
- MAFG (MAF bZIP transcription factor G)
- ME1 (malic enzyme 1)
- NQO1 (NAD(P)H quinone dehydrogenase 1)
- NQO2 (N-ribosyldihydronicotinamide:quinone dehydrogenase 2)
- NR0B1 (nuclear receptor subfamily 0 group B member 1)
- OSER1 (oxidative stress responsive serine rich 1)
- PERP (p53 apoptosis effector related to PMP22)
- PGD (phosphogluconate dehydrogenase)
- PHLDA1 (pleckstrin homology like domain family A member 1)
- PIR (pirin)
- PLK2 (polo like kinase 2)
- PMAIP1 (phorbol-12-myristate-13-acetate-induced protein 1)
- POPDC3 (popeye domain cAMP effector 3)
- PPP1R15A (protein phosphatase 1 regulatory subunit 15A)
- RGCC (regulator of cell cycle)
- RPS4Y1 (ribosomal protein S4 Y-linked 1)
- S100P (S100 calcium binding protein P)
- SERPINH1 (serpin family H member 1)
- SLC2A1 (solute carrier family 2 member 1)
- SLC3A2 (solute carrier family 3 member 2)
- SLC7A11 (solute carrier family 7 member 11)
- SOWAHC (sosondowah ankyrin repeat domain family member C)
- SQSTM1 (sequestosome 1)
- TALDO1 (transaldolase 1)
- TKT (transketolase)
- TRIM16 (tripartite motif containing 16)
- TUBB2A (tubulin beta 2A class IIa)
- TXNRD1 (thioredoxin reductase 1)

Decreased expression (38):
- ADAMTS1 (ADAM metallopeptidase with thrombospondin type 1 motif 1)
- ARL6IP5 (ARF like GTPase 6 interacting protein 5)
- BAMBI (BMP and activin membrane bound inhibitor)
- BASP1 (brain abundant membrane attached signal protein 1)
- C4BPA (complement component 4 binding protein alpha)
- C7 (complement C7)
- CHGB (chromogranin B)
- CLDN3 (claudin 3)
- CRABP1 (cellular retinoic acid binding protein 1)
- CTSH (cathepsin H)
- DEPTOR (DEP domain containing MTOR interacting protein)
- ESR1 (estrogen receptor 1)
- GATA3 (GATA binding protein 3)
- GNAS (GNAS complex locus)
- GREB1 (growth regulating estrogen receptor binding 1)
- GUCY1A1 (guanylate cyclase 1 soluble subunit alpha 1)
- HGF (hepatocyte growth factor)
- IFITM1 (interferon induced transmembrane protein 1)
- IFITM2 (interferon induced transmembrane protein 2)
- IFITM3 (interferon induced transmembrane protein 3)
- IL33 (interleukin 33)
- ISG15 (ISG15 ubiquitin like modifier)
- KRT5 (keratin 5)
- NFIB (nuclear factor I B)
- PDCD4 (programmed cell death 4)
- PTGDS (prostaglandin D2 synthase)
- RARRES1 (retinoic acid receptor responder 1)
- SCGB1D2 (secretoglobin family 1D member 2)
- SEMA3C (semaphorin 3C)
- SERPINA5 (serpin family A member 5)
- SLC38A2 (solute carrier family 38 member 2)
- SOX4 (SRY-box transcription factor 4)
- SPDEF (SAM pointed domain containing ETS transcription factor)
- TACSTD2 (tumor associated calcium signal transducer 2)
- TFAP2B (transcription factor AP-2 beta)
- TFPI (tissue factor pathway inhibitor)
- TFPI2 (tissue factor pathway inhibitor 2)
- XBP1 (X-box binding protein 1)
